# ELTD1 knockdown 96h HT29

Organism: Homo sapiens
Source: Enrichr library L1000 Kinase and GPCR Perturbations
Set type: genes differentially expressed after knockdown, knockout, mutation or overexpression of the named gene
Resource: https://clue.io/

Up-regulated or higher (300):
TRBV10-2, GRK1, EGFL6, SMPD3, S1PR1, ZFPL1, ARHGAP35, CACNA1E, WDR74, KCNIP2, RASGRF1, LZTS3, GOT1, CDKL3, CDC40, GLRA1, COLEC12, RFPL3, SKIC3, CDH6, DNASE1, CDK11A, ADRB2, ERI2, ADGRL1,
SPHK2, TRPV5, SLC6A5, G6PC1, PHYHIP, PTPN21, IRF2BP1, RPL7A, LSM14B, WDR59, HFE, CRYL1, SLC20A2, TRAV8-3, NAA80, ZFP64, NUDCD3, AVIL, LINC01558, BANF1, NUDT21, ABCD4, GNAO1, HYAL3, LOC100506571,
ATP5MJ, GGTLC2, ULBP1, SLC12A4, PANK4, CTRL, TOX4, ESRP2, ZNF613, ANP32B, PIGC, PRKD1, PCNA, OR2H2, IL23A, HEMK2, GP1BB, DLGAP4, RPS19, TUB, ZMIZ2, UBXN1, CINP, IQGAP1, HUWE1,
HLA-DRB6, CACNA2D1, CC2D1A, MT1G, CLBA1, CEACAM8, WDTC1, ARID5B, STRN, SPN, MAP1A, POLE3, HRG, LSM2, FPR2, BAK1, PRPF6, RLF, INPP5K, BRD7, VPS41, CSN3, CEP76, SMARCD1, FSTL4,
LIPE, CENPT, C1QTNF1, RABGGTB, MINK1, PCIF1, NOL12, RMI1, MYF5, SMAD5-AS1, PTGER2, RHPN1-AS1, TENM4, BBOX1, TACR1, MRPL35, EIPR1, FANCA, AMBRA1, MEGF8, NIPAL2, H4C2, KHDC4, ADRA2C, SHC3,
MED12, MSL3, NELFE, P2RY10, TMPRSS2, POLH, GTF2H1, LAMA1, GRM5, TNS4, TRIM26, AANAT, IBTK, RRP1, SLC25A28, CACNA1G, PAK3, RNLS, HGC6.3, SLC29A2, SCUBE3, BMAL2, TMPRSS15, MAP4, EXOSC1,
OR3A3, ZNF609, STOML1, TXLNA, NCK1, PNMA2, HOXA4, THAP7, RABEPK, RNASET2, LZTS1, SH2D1A, FRAT1, FARS2, PPIAL4A, IGFALS, RPL22, C13ORF41, NEUROD1, NSFL1C, AGRP, RAB40B, MTSS2, GSK3A, ELAC1,
ZNF34, SIAH1, NABP2, CSF2RA, SPP1, LOC339290, CPVL, RPS23, SERPINF2, ZNF263, RPS8, BPTF, NDUFB8, ELN, GSTZ1, LRRC61, TNFRSF9, GPSM2, PCDHB3, OMG, LEP, HOXA3, RPS6KA4, SSRP1, DPH2,
SPACA1, CDH3, HOXD3, L2HGDH, OR1G1, KDM8, ANXA11, DUS2, RIT2, DNAJC15, TNPO3, NT5C, GPER1, SCP2, TOP3A, FOXB1, CDKAL1, QSER1, HNRNPH3, RBCK1, SLC6A11, H2AC11, EFNB1, GRM1, BTBD7,
ZNF335, MRTFA, KLK14, SGF29, PDE1B, RPL41, MTFR1, TSC22D4, PRCC, RNF216, DSCC1, GFER, BORCS6, PBX2, ATG5, BBC3, SSUH2, ZSCAN9, VPS45, HOXA7, DNAJB12, SIRT7, PFKFB2, ZNF79, GEMIN2,
PROZ, VAX2, MRPS10, CYP4A22, HNF1B, RPAP1, NUP42, MVB12B, IVNS1ABP, NFATC3, PRKN, FAM153A, VPS11, SIGLEC8, PKP4, PSME3IP1, SLC4A8, RECQL5, UBFD1, PIK3R3, KCNK2, EIF3M, CMKLR2, SLCO1B1, RNF40,
IL16, NDUFAB1, H2AC16, C14orf93, CFI, ZNF324B, CD2, FMR1, C11orf16, KRTAP5-9, CLCN7, LILRA4, CXCR3, H2AC15, H1-5, RAB31, SEPTIN4, DGCR11, NDUFAF5, EBF2, SLCO2A1, CYP2C8, ZNF35, MKRN7P, FRS3

Down-regulated or lower (300):
AARSD1, ABCC10, ABHD6, ADAM11, ADAM23, ADAM30, ADH7, ADRA1A, AGFG2, AMBN, AMMECR1, AMN, AMOT, ANKMY2, APOH, ARNT, ASAP1-IT1, BAZ2A, BTN2A1, BTRC, C1GALT1C1, C2CD5, CABP5, CBL, CCDC25,
CCDC87, CCR10, CD300A, CD68, CDC20, CDH19, CEACAM4, CEP135, CHRND, CLN5, CNOT9, CNTLN, CPLX2, CRTAM, CRYBA1, CRYBA2, CT55, DCP1A, DCUN1D4, DDX49, DERL1, DGKQ, DHX15, DIRAS2, DNAI4,
DNM1, DTL, DYNC1LI1, DYNLT1, EDDM3A, EEF1D, EEF1E1, EFCC1, EFNA2, EIF4G2, ELF1, EMILIN2, EML3, EMSY, ERCC4, ERGIC2, ERN1, EXO1, EXOG, EXPH5, F2RL3, FAM120C, FASTKD2, FBLN2, FBLN5,
FLJ21369, FOXN3-AS2, FRMD1, GABRA3, GAD2, GAPDH, GARNL3, GDF9, GNAI2, GORASP2, GPN2, GPR15, GPR75, GRIA4, GRIN2D, GSTM4, H2AP, H3C6, HACD3, HAT1, HEXB, HGH1, HIC1, HMHB1, HR44,
HS3ST3B1, HTR1B, ICMT, IGHMBP2, IGHV5-78, IGKV1D-8, IGLV6-57, IHH, INPP1, INSL3, ITFG1, ITGB3, JAK3, JPT2, KBTBD4, KCNC3, KCNV2, KDM3A, KDM4D, KDM5A, KIR3DX1, KRT75, LARP4B, LGALS13, LGALS8,
LINC00328, LRIT1, LYPLA2P1, MAPKAPK2, MCPH1, MDH2, MED21, MEPE, MFAP3L, MLPH, MNAT1, MOK, MPL, MST1R, MTF1, MUC5B, N4BP2L2-IT2, NAA60, NAV3, NCKAP1, NCOA2, NDC1, NDOR1, NEIL1, NEMF,
NFKB2, NLGN1, NPAS3, NPY5R, NR2F6, NSUN6, OAZ1, OAZ2, OCLM, ONECUT1, OPRM1, OR2S2, OR5I1, PANX1, PAQR4, PAQR5, PAX3, PCDHA3, PCDHB17P, PCID2, PDC, PDE6B, PDE6G, PDS5B, PEF1,
PFDN6, PHF20L1, PHF3, PHGDH, PIAS1, PIAS2, PIAS3, PIK3CG, PITX2, PKM, PLA2G2E, PLXNB2, PNLIP, POLR1C, POLR2B, POLR2J, POLR2J2, POMZP3, PPFIA2, PPP1R12A, PPP3R1, PRKRIP1, PRMT2IP, PRRG2, PTBP1,
PTK6, PTPN12, PTPRJ, RAB15, RAB3B, RAMP3, RAPGEFL1, RARB, RASA3, RBMXL2, RELB, RHOBTB2, RINT1, RNH1, ROR1, RORB, RPL19, RPL24, RPL27, RPL9, RPLP1, RPLP2, RPS10, RPS13, RPS2,
RPS27, RPS6KA1, RTF1, SAE1, SCAND2P, SCLY, SCN11A, SCN3A, SENP2, SERPING1, SGSM3, SH3BGR, SIRT3, SLC10A3, SLC1A4, SLC22A14, SLC25A17, SLC25A32, SLC35B1, SLC35D1, SLC35F6, SLC5A6, SLC75A1, SLC9A3, SLC9A6,
SPANXC, SPATA6L, SPC25, SPIDR, SPMAP2, SPRED2, SPRING1, SPTA1, SRPRA, SRY, SSB, SSR2, ST3GAL4, STAM2, STRAP, STX2, SUMO1, TAF6L, TAFAZZIN, TAS2R13, TAS2R14, TBX4, TEX261, TFDP3, TFPT,
TGM1, THAP11, TMEM50A, TMF1, TNIK, TNKS, TOMM70, TRRAP, TSC22D3, TTC22, TTLL4, UBXN7, UFD1, UNKL, UQCRFS1, USP11, VPS4B, ZBTB43, ZFY, ZKSCAN1, ZNF107, ZNF205-AS1, ZNF428, ZNF440, ZNF75D
